Organism: Homo sapiens
Source: Enrichr library L1000 Kinase and GPCR Perturbations
Set type: genes differentially expressed after knockdown, knockout, mutation or overexpression of the named gene
Resource: https://clue.io/

Up-regulated or higher (300):
JAK3, RPS6KA2, LOXL3, TEAD3, GABRB2, RO60, KLHL1, LOC220077, DCAF10, IL1A, MED27, LRRN2, TRAV8-3, G6PC2, TCEA2, PLXNB2, OR10H2, RTEL1, NR6A1, OR10J1, DARS1, CADM3, NEB, TCF20, JMJD4,
COX7C, PLOD1, MYO15A, HECTD4, CSRNP3, IFNA17, MCCC2, DOT1L, GJB5, CHRNA2, ESS2, VPS50, SLC6A9, RAB40A, EIF4EBP2, SIGLEC8, ARAP3, TRIM14, DYRK2, MYL4, NEK11, ARL3, FAM120A, ZSCAN32, LCOR,
STRN4, KRT37, OR7C2, DIPK2B, PACC1, DRD3, TLE2, APBB3, KCNJ6, TRAPPC6A, GAL, ADCY1, RUSF1, USP53, H4C1, WRNIP1, CACNB2, PAX4, DNAH9, TEX15, CD33, HTN1, ANKRD26, WARS1, LGALS13,
BMP10, RAB4B, CBLL1, ANKRD34C, PDE6B, GFM1, ZBTB7A, SIN3B, PWP1, ITGA10, RGSL1, IVD, ADAMTS6, GNRH1, CHAF1A, MYLK, E2F2, CYP2C19, GSTT4, GRIA4, KLHL11, NCR2, ERCC8, UBTD1, CDKL3,
HCN4, SLC4A3, DDO, CRYBB2, KATNB1, DENND1C, DRICH1, IFNB1, SLITRK2, APEX2, RFX1, SMARCAL1, HIGD1B, RPL35, GRIN2B, IFT38, KCNJ16, KIF16B, MPST, PKDREJ, INPPL1, RNF19B, PEX6, CCDC177, PTMA,
DNAH6, CPT2, GJA5, SLC35D2, LINC01558, HRH4, WHR1, CAMSAP1, KIR2DS1, OR1E1, RPS17, LOC100506571, H3C6, CBX2, CDK20, EPCIP, EFHC2, FMR1, FSHR, DHRS11, ARMC8, MIER2, ACTMAP, TAS2R1, KISS1,
DSCR4, KHDC4, HLX, NCKAP1, FSTL4, GAS8-AS1, HDC, CCDC57, MTMR10, OR1D2, DCUN1D2, WDR41, BTG4, MAML1, AR, TTC22, PPP1R3D, KCNJ8, OSBPL7, TEP1, HCAR3, CDADC1, MGC12488, PGR, OR12D3,
UBAC1, CHAD, CBFA2T3, FAM110B, PNRC1, PTPRB, MRPS2, VARS1, CSPP1, RASGRF1, OSGIN1, HOXC5, MAMLD1, NEK4, GHRHR, SIRPA, CDK18, TNNI3K, GOSR2, GRID2, SLC4A4, KIR2DL4, PRKDC, TBC1D2B, SMCP,
DIXDC1, PPBPP2, PMCHL1, CSRNP2, GH2, DMPK, SLC2A4, PSMD5, DOCK3, MAGEL2, CHRNG, SLC8A2, AP1G2, PSG2, MORC1, RHPN1-AS1, C1orf50, CXCR1, CHAT, DBP, TNRC6B, NOVA2, MSRA, KCNB2, GALR3,
KIAA1654, ZNF507, KIR3DL1, S1PR5, SCN5A, JAG1, SLC27A3, SLC2A11, RANBP10, IFT27, TIAM2, KIR2DS3, ZNF710, OFD1, FAM76A, PNMT, FBXW4, NCR1, GALNT7, PFKFB1, PRKD1, AP3S1, GATA4, SPSB3, IL9R,
PEX12, LUZP4, VGF, CDHR5, HS6ST1, RPL13, ING4, NABP1, NOS1, KCNG2, CTAGE11P, EVI5, ABCA2, STK32B, PRDM1, IFNA14, RPGRIP1, LRP5, DNAJB5, TAS2R14, UPF1, ADAM11, CTRB2, MAU2, HDAC5,
GNA15, MYO3A, NEIL1, B3GALT1, TROAP, THRB, FLJ20712, OR10H3, CXCL11, FRS3, THPO, NSD3, MATN1, KIF26B, AVPR1A, KIR2DS2, DNAJC17, GNB1L, NDUFB8, GRIP1, NPAP1, USP29, SH2B1, MINDY2, KCNA10

Down-regulated or lower (300):
AAR2, ABCB11, ABCG4, ACTR1A, ADAMTS7, ADRB2, AFTPH, ALS2CL, ANAPC1, ANK2, ANKFY1, ANKMY1, APBA1, AQP6, ARID4B, ARL8B, ARPC2, ARPC5, ASCC1, ASF1B, ASXL1, ATP5MC1, ATP6V0B, ATP6V0E1, AVL9,
BAIAP3, BBOX1, BIRC5, BLMH, BORA, BORCS6, BTK, C11orf58, C22orf31, C5orf22, CARS1, CBX3, CCDC85C, CCL20, CCL27, CCNE1, CCR3, CD5L, CDHR1, CDKN2D, CELSR3, CEP97, CFL1, CHCHD3, CHRNA4,
CLCNKB, CLDN9, CLEC2D, CLINT1, CLIP4, CLPX, CMPK1, CNTNAP2, CORO1C, CPLANE2, CRACDL, CREBL2, CRY2, CRYGB, CRYGD, CSF1R, CYREN, CYTH1, DCTN5, DDB2, DDX25, DERA, DGKE, DHRS12, DLG3,
DNAJB12, DNAJC16, DPY19L1, DSG1, DTYMK, DUX1, DYNC1LI1, EDEM1, EEF1G, EFS, EIF5A2, ELAVL2, EMSY, EVPL, FAM182A, FAM186A, FCN3, FGF18, FLJ11710, FLNB, FRMD4A, FRMPD1, FRYL, FUZ, FZD8,
GABARAPL3, GAP43, GDE1, GEMIN2, GGA2, GLRX3, GMFB, GNB1, GNG4, GOLGB1, GP1BB, GP9, GPATCH3, GRAP2, H2AC17, HAAO, HBP1, HGC6.3, HIKESHI, HNF1B, HNRNPM, HOXB3, HOXC13, HR, HUS1,
IGH, INPP5J, INPP5K, IQCC, ITGB5, JPH2, KCNAB2, KCNAB3, KCNK7, KCNQ4, KDM4D, KIF15, KIFBP, KLF1, KPLCE, KPNA3, KRT8, L1CAM, LAMB3, LCE2B, LHX1, LIMK1, LINC02249, LLGL2, LMTK2,
LOC100129648, LORICRIN, LRAT, LSM3, LUC7L, MAP2K2, MAP4K2, MAPRE3, MBTPS2, MCM10, ME3, MED8, METTL9, MFAP3, MIOS, MIPEP, MKI67, MKRN7P, MNT, MRPL20, MRPL28, MTHFR, MTMR14, MYL10, NAPG,
NCAPH, NDUFS2, NDUFS7, NF2, NPAS1, NR1H3, NRBF2, NRXN1, NTN3, NUBP2, NXT1, OR3A2, P3H4, PALB2, PDCD1, PDE8A, PGAM1, PGK1, PHF24, PIGK, PIM1, PIN1P1, PIWIL2, PLSCR1, PLXDC1,
PPIA, PPIEL, PRAMEF10, PRB3, PRDM16, PROSER1, PRR5L, PRSS8, PSMB6, PSMC1, PSMC6, PTBP1, PTCH1, PTGES3, PTK6, PTPRN, PUF60, QPCTL, R3HCC1L, RANBP6, RANBP9, RCE1, REV1, RNF126P1, RNF139,
RNF38, RNF8, RPL39, RPLP2, RPN1, RPS23, RPS29, RPS3, RPS4X, RPS6KB1, RSPH6A, RUNX2, S100A3, SCRN1, SEC13, SENP2, SEPTIN7, SHANK1, SIX5, SKAP2, SLC13A2, SLC25A44, SLC44A1, SLC48A1, SLC7A10,
SNRNP25, SOX14, SOX4, SPTBN2, SRSF3, SSTR5, ST3GAL2, STOML2, SYNCRIP, TCF15, TEDAR, TGFBR3, THADA, TIA1, TIMP4, TMEM212, TMEM50A, TNFRSF1B, TOM1, TONSL, TOP3A, TOP6BL, TP53TG5, TPX2, TRAF3,
TSSC4, TTC1, TTC12, TTLL5, TUB, U2SURP, UBE2NL, UPF3A, URI1, USP32, VASH2, VLDLR, VPS26A, VPS37B, VPS41, VSIG10, WDR3, XBP1, XPO4, ZDHHC4, ZDHHC6, ZMAT4, ZMIZ2, ZNF174, ZNF484

Set: RPS6KB2 knockdown 96h A549
